Organism: Mus musculus
Source: Enrichr library HDSigDB Mouse 2021
Set type: gene signatures collected for Huntington's disease research
Resource: https://www.hdinhd.org/

Genes (557):
Abcb4, Abcd2, Abcg5, Abracl, Ace, Acsbg1, Acvr1c, Adamts18, Adamts3, Adamts8, Agbl1, Aim2, Aldoc, Alpl, Alx1, Alx3, Alx4, Ankrd45, Ano3, Anxa1, Apbb1ip, Apod, Aqp1, Arc, Arhgap19,
Arl4d, Arl6ip1, Arsj, Arx, Ascl1, Asf1a, Aspm, Asrgl1, Atp10b, Aunip, Aurka, Aurkb, B3gnt5, Bard1, Batf, Bcan, Bcl11b, Bcl6b, Bfsp2, Birc5, Bpgm, Brca1, Btg2, Bub1, Bub1b,
C1qtnf7, Cacng8, Calb1, Calb2, Calcr, Camk2a, Cbr1, Ccdc177, Ccdc3, Cck, Cckar, Ccn1, Ccna2, Ccnb1, Ccnb2, Ccnd1, Ccnd2, Cd82, Cd9, Cdc20, Cdc25c, Cdc6, Cdca2, Cdca3, Cdca5,
Cdca7, Cdca7l, Cdca8, Cdh19, Cdk1, Cdkn2c, Cdkn3, Cdo1, Cdon, Cdv3, Celsr1, Cenpf, Cenpm, Cenpq, Cenpw, Cep55, Cfap54, Chaf1b, Chek1, Chrdl1, Chrm1, Cited1, Ckap2, Ckap2l, Cks1b,
Cks2, Clspn, Cnrip1, Cntn1, Cntnap3, Col19a1, Cpap, Cped1, Cramp1, Crym, Cspg4, Cxxc1, Dazl, Dbf4, Dct, Dctpp1, Ddah1, Ddr1, Dennd11, Dgkg, Dhfr, Dhh, Dhx8, Dio3, Dkk1,
Dkk2, Dlgap5, Dlx1, Dlx2, Dlx6, Dmrt3, Dmrta1, Dmrta2, Dnajc9, Dnph1, Dpy19l2, Dtl, Dusp14, Dusp5, Dusp6, Dut, Dyrk3, Ect2, Eda2r, Edar, Efcab11, Efcab6, Efemp1, Egr2, Elovl2,
Emb, Eme1, Emilin2, Emx1, Emx2, Emx2os, Eno4, Eomes, Epha5, Epyc, Ercc6l, Ermn, Esco2, Etv1, Etv4, Etv5, Eva1c, Exo1, Ezr, Fam111a, Fam162b, Fam167a, Fam174b, Fam241a, Fam72a,
Fam81a, Fbxo40, Fbxo48, Fbxo5, Fen1, Fezf1, Fezf2, Fgd3, Fignl1, Filip1, Flrt3, Fmo1, Fmo4, Foxg1, Foxj1, Foxo6, Frat1, Frem1, Frrs1, Frzb, Fsbp, Fzd8, Fzd9, Gabra1, Gabra2,
Gabrb1, Galnt6, Gas2l3, Gata6, Gbp2b, Gca, Gda, Gdnf, Ggt5, Gins1, Glb1l2, Gldc, Gmnn, Gnrh1, Gpc4, Gpd1, Gpm6a, Gpr17, Grhl3, Grin2c, Grm1, Grm4, Gsx1, Gsx2, Gtse1,
Gucy1a1, Gucy1b2, H2ac13, H2ac23, H2bc6, H3c13, H3c15, Hapln1, Haspin, Hat1, Helt, Heph, Hey1, Hk2, Hmgb2, Hmgn5, Hmmr, Hpgd, Hrh3, Hrnr, Hrob, Hspb8, Htr1f, Htr3a, Hunk,
Id4, Idi1-ps1, Il33, Inka2, Insig1, Insm1, Irs4, Isl1, Islr2, Itga11, Itga6, Itgb8, Jph1, Kbtbd6, Kcna2, Kcnf1, Kcng1, Kcng3, Kcnh3, Kcnip3, Kcnj5, Kcnn4, Kctd14, Kdr, Kif11,
Kif14, Kif20a, Kif22, Kif2c, Knstrn, Kpna2, Lancl3, Ldha, Lfng, Lhx2, Lhx6, Lhx8, Lhx9, Lipg, Litaf, Lix1, Lmo1, Lmx1a, Lnx1, Lrch4, Lrr1, Lrrc18, Lrrc23, Lrtm2, Mab21l3,
Mad2l1, Maff, Mamdc2, Masp1, Matn3, Mboat1, Mc4r, Mcam, Mcm10, Mcm3, Mcm5, Melk, Mettl21c, Mfng, Mir670hg, Mis18a, Mki67, Mlc1, Mlf1, Mlf2, Mmd2, Mme, Mnd1, Mns1, Mob3b,
Mogat2, Mpped1, Msrb3, Msx1, Msx2, Mt3, Myb, Mybl2, Mycn, Napepld, Ncapg2, Ndc80, Ndp, Neb, Nek2, Nell2, Nes, Neurod2, Neurod6, Neurog1, Neurog2, Ngf, Nhlh1, Nim1k, Nkx2-1,
Npas1, Nphs2, Npnt, Npy2r, Nr2e1, Nrarp, Ntng2, Nuf2, Nusap1, Nxph3, Nxt1, Oca2, Oip5, Olig1, Olig2, Ooep, Optc, Orc1, Otud1, Otx1, Otx2, Palmd, Pantr1, Parpbp, Pax6,
Pbk, Pcgf5, Pclaf, Pcna, Pcolce2, Pde8a, Pdlim1, Phf19, Pik3ap1, Pimreg, Pipox, Pitx3, Piwil4, Pla2g4a, Plaat3, Plcxd2, Plppr4, Plppr5, Pmel, Pnma1, Pnma5, Polr1b, Pou3f1, Pou3f3, Ppp1r14bl,
Ppp1r16b, Ppp1r1b, Prc1, Prdm16, Prkg2, Prokr1, Prokr2, Prrx2, Psat1, Psrc1, Pstpip2, Ptgdr, Ptgs2, Pthlh, Ptprz1, Rab7b, Radx, Ran, Ranbp1, Rasal1, Rasgrp1, Rasl11a, Rbm20, Rbm43, Rerg,
Rfx4, Rgcc, Rlbp1, Rnf144b, Rny1, Rph3a, Rprm, Rragb, Rrm1, Rrm2, Rspo1, Rspo3, Rtkn2, Rtl5, Rtn4rl2, Rwdd3, Rxfp3, S100a3, S1pr1, S1pr3, Sack1d, Samd3, Sap30, Sat1, Scn11a,
Scn5a, Sel1l3, Sema3a, Sertm1, Sfrp1, Sgo1, Shc3, Shc4, Shcbp1, Shh, Shisa2, Shisa8, Shmt1, Sim1, Six2, Six3, Ska3, Slain1, Slc16a1, Slc17a7, Slc17a8, Slc18a2, Slc1a5, Slc25a13, Slc29a1,
Slc35f1, Slc35g1, Slc44a5, Slc6a15, Slc6a17, Slitrk2, Smpdl3b, Sox1, Sox10, Sox11, Sox2, Sox3, Sox5, Sox6, Sox9, Sp8, Sp9, Spc24, Spc25, Spdl1, Spry1, Spry4, Sstr2, Sstr3, Stard4,
Stc2, Stk33, Ston2, Suv39h2, Sybu, Syce2, Sypl2, Sytl5, Tbr1, Tbx15, Tbx18, Tekt1, Tex30, Tfap2c, Tfap2d, Tiam2, Tjp3, Tk1, Tle6, Tm4sf1, Tmem108, Tmem238, Tmem51, Tmem74, Tmem97,
Tmem98, Tnfaip6, Tnfrsf12a, Top2a, Tor3a, Trim59, Trip13, Trpa1, Trpc4, Tshr, Tuba1b, Tyms, Ube2c, Ubl4b, Uhrf1, Ung, Usp1, Usp44, Vax1, Veph1, Vipr1, Vipr2, Vwa5b1, Wee1, Wfdc2,
Wnt3a, Wnt7a, Wnt8b, Xk, Xpnpep2, Xylt1, Zbtb18

Set: Genes Up-Regulated In Brain Vs Spinal Cord Derived OPCs From E13.5 Mouse Embryos PMID30078729
Study: PMID:30078729
